BRD-K05396879_15-delta prostaglandin J2_HEPG2_6.0_h_10.0_um
Homo sapiens, Harmonizome dataset LINCS L1000 CMAP Signatures of Differentially Expressed Genes for Small Molecules

Set type: small molecule perturbation
Association: gene-small molecule associations by differential expression of gene following small molecule perturbation
Measurement: gene expression by L1000 assay

Increased expression (46):
1060P11.3, ABHD4, AKR1B10, AKR1C1, AKR1C2, AKR1C3, BAG3, BLVRB, CHI3L1, CHST1, CLCA2, COL4A5, CPB1, DNAJB4, EFHD1, EPHX1, FZD7, G6PD, GCLM, HMOX1, HSPA1A, HSPA6, IKZF1, KLF4, KRT14,
KRT5, KRT6A, LRP10, MAP7, ME1, MLLT11, NGRN, NTRK2, PIR, RNF24, SFN, SLC7A11, SQSTM1, SSBP2, STS, TPD52L1, TRAF5, TRIM29, TWIST1, TXNRD1, UCHL1

Decreased expression (30):
- JPT1 (Jupiter microtubule associated homolog 1)
- GDPD5 (glycerophosphodiester phosphodiesterase domain containing 5)
- IER3 (immediate early response 3)
- TF (transferrin)
- IFITM3 (interferon induced transmembrane protein 3)
- PEG3 (paternally expressed 3)
- NUP85 (nucleoporin 85)
- IFITM1 (interferon induced transmembrane protein 1)
- POLR1C (RNA polymerase I and III subunit C)
- CD24 (CD24 molecule)
- IFITM2 (interferon induced transmembrane protein 2)
- CCND1 (cyclin D1)
- GNAS (GNAS complex locus)
- MARCKSL1 (MARCKS like 1)
- ISG15 (ISG15 ubiquitin like modifier)
- CRIP1 (cysteine rich protein 1)
- SIAH2 (siah E3 ubiquitin protein ligase 2)
- AGT (angiotensinogen)
- CLIC3 (CLIC family member 3)
- LGALS1 (galectin 1)
- SPARC (secreted protein acidic and cysteine rich)
- MX1 (MX dynamin like GTPase 1)
- EIF1AY (eukaryotic translation initiation factor 1A Y-linked)
- IFI6 (interferon alpha inducible protein 6)
- SRSF6 (serine and arginine rich splicing factor 6)
- GATM (glycine amidinotransferase)
- GSTM3 (glutathione S-transferase mu 3)
- TFF1 (trefoil factor 1)
- ID2 (inhibitor of DNA binding 2)
- ID1 (inhibitor of DNA binding 1)
